Organism: Mus musculus
Source: Enrichr library Gene Perturbations from GEO
Set type: genes differentially expressed after knockdown, knockout, mutation or overexpression of the named gene
Resource: http://www.ncbi.nlm.nih.gov/geo/

Up-regulated or higher (268):
A4galt, Aadac, Abcd3, Acaa1a, Acaa1b, Acly, Acsl1, Acsl5, Actb, Acy3, Adam28, Adh5, Adipor2, Afm, Agt, Akr1a1, Akr1c6, Akr7a5, Alad, Alas2, Aldh1a1, Aldh1a7, Aldh7a1, Ambp, Amy1,
Amy2a4, Anpep, Apcs, Apoa2, Apoa4, Apof, Apoh, Arf1, Arg1, Atp6v0c, B2m, BC004004, Bhmt, Bsg, C4a, C4bp, C8g, C9, Ca3, Ca5a, Cd1d2, Cd81, Cebpa, Cela1, Ces1d,
Ces3a, Cfi, Cideb, Clu, Comt, Cp, Csad, Scp2, Cyb5b, Cyb5r3, Cpn1, Cyp1a2, Cyp2a12, Cyp2c70, Cyp2d12, Cyp2f2, Cyp4a12b, Cyp4v3, Cyp51, Cyp7b1, Cyp8b1, Dbi, Dhrs1, Dio1, Dmgdh,
Dnaja1, Dscaml1, Egfr, Ephx2, Esd, Ethe1, F2, Fabp1, Fads1, Fah, Fasn, Fdft1, Fdps, Fga, Fgb, Fgg, Fpgs, Gamt, Gc, Gcgr, Ghr, Gjb1, Gjb2, Gldc, Glo1,
GM19491, Gnas, Gpam, Gpd1, Grcc10, Grhpr, Gstp1, Gstz1, H2-D1, H2-K1, H2-K2, H2-Q10, H2-Q2, H2-Q7, H2bc4, H6pd, Hacd3, Hagh, Hal, Hc, Hes6, Hgfac, Hmgcs1, Hopx, Hp,
Hpn, Hpx, Hsd11b1, Hsd17b10, Hsd17b12, Hsd17b2, Hsd17b4, Hsd3b5, Hsd3b7, Hsp90b1, Hspa5, Dap, Idh1, Idi1, Igf1, Igfals, Inhca, Itih1, Itih3, Itih4, Kdelr1, Krt8, Lamp1, Lcn2, Ldha,
Ldlr, Lect2, Lgals9, LOC100048884, LOC100504882, Lonp2, Lrg1, Lrp1, Ly6e, Gck, Mbl1, Mcfd2, Mettl26, Mgst1, Msmo1, Msrb1, Mt1, Mug1, Mug2, Mug3-ps, Mup3, Mup4, Mup5, Ndufs6, Nherf1,
Nit2, Nsdhl, Oaz1-ps, Orm1, Orm2, Pcyt2, Pemt, Perp, Pgm2, Pgrmc1, Pigr, Pipox, Plin2, Pnkd, Pnp, Ppara, Ppdpf, Ppia, Ppib, Proc, Psen2, Psma4, Pxmp2, Pzp2, Qdpr,
Qsox1, Ran, Rdh7, Reep6, Rgn, Rnasek, Rnaset2a, S100a10, Saa2, Saa3, Saa4, Scd1, Sec14l2, Selenbp1, Serpina10, Serpina12, Serpina1a, Serpina1b, Serpina1c, Serpina1e, Serpina3c, Serpina3k, Serpina3n, Serpinc1, Serpind1,
Serping1, Spp1, Sigmar1, Slc10a1, Slc22a1, Slc22a28, Slc22a30, Slc25a1, Slc25a17, Slc25a25, Slc25a39, Slc35b1, Slc35d1, Slc6a13, Snap47, Sqle, Srebf1, Srpra, Stard10, Stmp1, Tdo2, Tfpi2, Tfr2, Thrsp, Tkt,
Tle5, Tmem14c, Tmem176a, Tmem176b, Tmem97, Tpi1, Tpmt, Trp53inp2, Tsc22d1, Tst, Ttr, Tuba1b, Tuba1c, Txn1, Ugdh, Uqcrq, Vtn, Wfdc21

Down-regulated or lower (332):
Lin9, Rbfox2, Apoc2, Wbp1l, Atp5po, Shmt2, Twist2, Zfand6, G6pc1, Pcid2, Rnf141, Zfp36, Pold2, Tmsb4x, Mknk2, Mbl2, Nav2, Cox7b, Hgs, Abcc3, Gpr12, Igdcc3, Eif4a2, Rps13, Gpi1, Fmo1,
Apoa1, Plg, Cps1, Foxo4, Rps28, Eng, Cyp2c39, Gm9222, Rpl28, Cox7c, Ywhaz, Rps6, Lepr, Med22, Inpp4a, Uox, Cnn3, Rpl10, Gtf2f2, Cpt1a, Rps23, Med27, Adh1, S100a13, Rpl3,
Tbc1d10a, Rpl5, Mag, Kng1, Acot1, Lmo7, Ica1, Limk1, Hsp90ab1, Trp53-ps, Dld, Ccl9, Hspg2, Bnip3, Eno1b, Rps7, Gpx3, Krt36, Fmo3, Krt35, Atp5c1-ps, Acadl, Tat, Socs2, Cyp2b10,
Sf3a2, Rpl34, Acaa2, Col1a2, Retreg1, Slc37a4, Hbb-b2, Kyat3, Hspe1, Idh2, 0610005C13Rik, Cyp2c38, Ctsl, Fth1, Rps10, Hspa8, Gstm1, C1qc, Gch1, Hgd, Psd, Hsph1, Txnip, Hcn2, Fh1,
Surf4, Rpl7a, Sod1, Ogfr, Cryl1, Mycl, Lpin2, Slc27a5, Rplp0, Dnaaf10, Clgn, Rpl10a, Klk1b8, Rps3a1, Zc3h3, Rpl8, Adam5, Uqcr10, Rps27rt, Ift88, Atp5mj, Upp2, Rpl27a-ps4, Cyp4a14, Ptp4a1,
Hpd, Ftl1-ps2, Errfi1, Trim43b, Fdx1, Cog6, Slc9a1, Shkbp1, Pah, Tcn2, Gltp, Hspa9, Pabpc1, Elovl2, Alas1, Cox7a2, Ndufa7, Eef1a1, Slc27a2, Polr2a, Sct, Mrps18a, Pon1, Eif1, Tagln2,
Ddit4, Sgk1, Igfbp2, Inmt, Timm13, Tef, Cyb5a, App, Rps3, Nudt4, Fignl1, Atp5f1a, Polr1b, Gnl1, Hmgcs2, Rnf10, Tpt1, Pim3, Gnmt, Tcta, Rps26, Immt, Slc7a2, Gpr50, Cyp2d10,
Rpl6, Prp2, Stk40, Cebpb, Sdhb, Chordc1, Actg1, Lpp, Hk1, Fscn1, Ruvbl1, Rps18-ps6, Rps17, Gabarapl1, Aco2, Pck1, Rpl22l1, Tubb2a, Aass, Rack1, Hspd1, Pvalb, Pcdha12, Tradd, Slc25a15,
Mup1, Rgs16, Herpud1, Ahsg, Crybb2, Wbp1, Scarb1, Hdgf, F5, Hamp, Rpl36, Ywhag, Retsat, Lpin1, Atp6v0e2, Rps15a, Ahcy, Tln1, Rarres2, Rae1, Dstn, Fbxo21, Reln, Nomo1, Apoe,
Cyp2c29, Vnn1, Txnrd3, Rps11, Nr1h2, Lats2, Eif3f, LOC100503923, Abcb4, Rps5, Rapgef4, Cyp4a10, Slc2a2, Cyp2e1, Rhoc, Igfbp1, Ubb, Gsto1, Gne, Rps2, Cyp3a25, Mfge8, Ubc, Got2, Gstm2,
Sprr2j-ps, Apoc1, Mef2d, Rpl37, H19, Dnpep, Pnpla2, Rbp4, Cyp2c50, Epn1, Sephs2, MARC2, Fbp1, Cyp3a13, Zfp94, Gm11353, Ppp1r18, Sult1d1, Rhob, Rps24, Pigt, Otc, Sprr2e, Tmem205, Alb,
Itih2, Hpgd, Uqcrc2, Nnmt, Hint1, Htra2, Atp5f1c, Zbtb16, Rnase4, Tmem250, Chchd10, Akirin2, Suclg1, Mpc2, Ugt1a10, Cyp2b9, Snrpb, Itgb1, Rsph1, Rpl23a, Aldob, Cyp2a5, Por, Mdh2, Aopep,
Gm15772, Prdx1, Apom, Sprr2g, Hsd17b11, Rplp1, Rpl7, Dhodh, Mt2, Cyp4a32, Gm6570, Cyp3a11, Hnrnpa2b1, P4hb, Cfhr1, Gsk3a, Serpina6, Sprr2i, Hspa1b, Cyp3a16, Gstt2, Gaa, Plk3, Oat, Ly6c1,
Cyc1, Etfa, Agxt, Ptma, F7, Hba-ps3

Gene set: Insr KO mouse GSE65624 sample 1299
Study: GSE65624
